Organism: Homo sapiens
Source: Harmonizome dataset LINCS L1000 CMAP Signatures of Differentially Expressed Genes for Small Molecules
Set type: small molecule perturbation
Association: gene-small molecule associations by differential expression of gene following small molecule perturbation
Measurement: gene expression by L1000 assay

Increased expression (42):
- TNS1 (tensin 1)
- MSLN (mesothelin)
- C5AR1 (complement C5a receptor 1)
- EIF1AY (eukaryotic translation initiation factor 1A Y-linked)
- FRY (FRY microtubule binding protein)
- PEG3 (paternally expressed 3)
- FGB (fibrinogen beta chain)
- MTSS1 (MTSS I-BAR domain containing 1)
- MXRA5 (matrix remodeling associated 5)
- HBB (hemoglobin subunit beta)
- NRN1 (neuritin 1)
- PECAM1 (platelet and endothelial cell adhesion molecule 1)
- CRIP1 (cysteine rich protein 1)
- MUC1 (mucin 1, cell surface associated)
- ALDH1A1 (aldehyde dehydrogenase 1 family member A1)
- GRB14 (growth factor receptor bound protein 14)
- SNX11 (sorting nexin 11)
- SELENOP (selenoprotein P)
- TGFBR3 (transforming growth factor beta receptor 3)
- MAGEA3 (MAGE family member A3)
- ALDH3B1 (aldehyde dehydrogenase 3 family member B1)
- ADGRG1 (adhesion G protein-coupled receptor G1)
- ABAT (4-aminobutyrate aminotransferase)
- MX2 (MX dynamin like GTPase 2)
- DAPK1 (death associated protein kinase 1)
- UCP2 (uncoupling protein 2)
- EPHX1 (epoxide hydrolase 1)
- MAL (mal, T cell differentiation protein (MAL blood group))
- LY75 (lymphocyte antigen 75)
- BEX1 (brain expressed X-linked 1)
- RASSF2 (Ras association domain family member 2)
- HMOX1 (heme oxygenase 1)
- NFE2L1 (NFE2 like bZIP transcription factor 1)
- MYCN (MYCN proto-oncogene, bHLH transcription factor)
- DEFB1 (defensin beta 1)
- CDKN2A (cyclin dependent kinase inhibitor 2A)
- CYP4B1 (cytochrome P450 family 4 subfamily B member 1)
- HSPA1A (heat shock protein family A (Hsp70) member 1A)
- FAM171A1 (family with sequence similarity 171 member A1)
- GPX3 (glutathione peroxidase 3)
- DDX3Y (DEAD-box helicase 3 Y-linked)
- 1060P11.3

Decreased expression (33):
DUSP6 CKS2 PHLDA1 PHLDA2 STK10 CDC25B RUBCNL CLEC2B CRABP2 PRKACB S100A2 IER3 AZGP1 MAFF MMP7 SLC37A4 KIF20A P2RX5 EPCAM TMEM158 TFDP1 PDE4B CXCR4 SPRY2 CXCL1
CEMIP FOSL1 CCND2 CXCL14 SPINK4 GZMA AQP3 EIF5A

Gene list: BRD-K95435023_PHA-665752_HCC515_24_h_0.04_um
